Gene list: LJP005 A549 24H-mitoxantrone-10
Species: Homo sapiens
Database: Enrichr library LINCS L1000 Chem Pert
Set type: genes differentially expressed after treatment with a drug or compound
Resource: https://clue.io/

Up-regulated or higher (175):
GPNMB, IFIT2, HLA-F, SLFN12, GPX3, DUSP14, RNF114, NCF2, CLU, SEMA6A, ZMAT3, BBLN, HSPB8, RAMP1, EGR1, KRT14, GCH1, APOBEC3G, S100A2, AIF1, SDC2, HLA-C, ADAMTS5, TXNIP, GPR183,
GBP1, CLEC7A, SOX9, ATF3, TM2D3, TIGAR, MIR22HG, IDO1, CXCR4, HLA-DQB1, CXCL13, GSDME, FBP1, TUFT1, H2BC5, NR4A2, CCN1, CCL4, FOS, CYB5R1, SLCO3A1, BRD2, CCL18, NINJ1, BLCAP,
ISG15, C1orf54, DUSP2, CDKN1A, ADRB2, PCK1, DYRK3, INPP1, PPIF, ID4, DSP, MAF, TNFRSF12A, GATA2, SCPEP1, BTG2, FOXO4, SELENOP, CES2, CLGN, CADM1, IFIT3, JUNB, H2AC25, KRT23,
CBR3, DUSP6, F8, OLR1, TKTL1, MAFF, KRT5, RSL1D1, IER5, PODXL, SERPINB5, ARMCX1, CEBPA, RCAN1, POSTN, AKAP8L, FOSB, LSR, GSTT1, MYLIP, EFNB2, HNMT, HLA-DQA1, WASF3, TRIM22,
PTN, EMX2, CCL5, MOSPD1, DDX3Y, TSC22D3, RGS5, TMOD1, EGR2, CLEC2B, GADD45B, BHLHE41, RRAGD, AMOTL2, SCML1, HBEGF, FABP4, MAFB, RAP2C, TOB1, EGR3, PLA2G15, GADD45A, FUCA1, ITGAM,
DHRS2, HLA-E, PHLDA2, CYBRD1, KLHL21, SESN1, TIMM22, REG1A, SMG8, VEGFA, CDKN1C, IFITM1, CITED2, PDLIM4, EVI2B, ETV5, KCNMA1, BEX4, MMP12, CYP4B1, FOSL1, BTG3, CFB, CASP10, PEG3,
COXFA4L2, FAS, ACKR3, PTGER4, PCDH7, JAM2, GATA3, PI3, PMAIP1, SERPINE1, TWIST1, CD83, KRT17, SNAI2, RALGDS, SLC6A8, SFN, IER2, TNFSF10, MS4A4A, G0S2, EVI2A, IFI27, KLF4, TENT5A

Down-regulated or lower (143):
AKR1C1, KIF18B, SNCA, TNS3, CENPF, CCNB2, NRIP1, CRYM, MKI67, AKR1C3, GTSE1, MCM6, LYZ, KIF14, BRCA1, CBX5, TBL1XR1, TOP2A, STEAP1, HPGD, CP, TM9SF3, MSH6, TCN1, PGD,
GNPTAB, VRK2, LTBP1, TTK, MAP3K5, ADGRG6, ATAD2, KIF15, CREB3L2, PON3, AGR2, TSPAN13, GLDC, MCM3, FGA, HBD, PRKD3, NRGN, FGG, PRSS2, AEBP1, ECD, PAPSS2, PBK, AARS1,
HBB, PSD3, HNRNPA2B1, NETO2, NME4, UCHL1, PYCR1, KIF23, YKT6, NCOA3, AMDHD2, SETD5, PDS5A, SPINK1, GNE, IGF2BP3, TAF15, CCNA2, ASPM, RAD54B, NR3C1, CYBA, TOP2B, CHMP6, MUC5B,
CHMP4A, DLGAP5, KIF11, GINS2, MYO10, NQO1, TBL1X, SNAP25, CENPA, PFAS, CA2, FGB, VCAN, PLCXD1, NOTCH2, CDC25A, COBLL1, PLK1, SLC7A11, CENPE, NCAPG, ANP32E, SYT1, CEACAM6, CENPU,
TGFBR2, RHOBTB3, DCN, CDH3, MBNL1, POLE2, ALDH1A1, MLPH, TGM2, UPF2, CIT, IARS1, TFPI2, MCM10, GRB14, PROM1, PDLIM5, CDC20, COL5A2, ROCK2, MAP7, S100P, PRKDC, ALDH3A1, LPP,
NCAPH, GRB10, FABP5, CUX1, HELLS, NPY, TM4SF1, GPX2, TACC2, AKR1B10, TMED10, VRK1, WNK1, MELK, AKR1C2, ABCC4, NCAPG2, RAP1GAP
